Organism: Homo sapiens
Source: Enrichr library Old CMAP
Set type: genes differentially expressed after treatment with a drug or compound
Resource: http://www.broadinstitute.org/cmap/

Up-regulated or higher (100):
- ABL2 (ABL proto-oncogene 2, non-receptor tyrosine kinase)
- NR2F1 (nuclear receptor subfamily 2 group F member 1)
- REPS1 (RALBP1 associated Eps domain containing 1)
- EZH1 (enhancer of zeste 1 polycomb repressive complex 2 subunit)
- TOP3B (DNA topoisomerase III beta)
- MCOLN1 (mucolipin TRP cation channel 1)
- CDC25A (cell division cycle 25A)
- SLC27A6 (solute carrier family 27 member 6)
- CNR2 (cannabinoid receptor 2)
- PAIP2B (poly(A) binding protein interacting protein 2B)
- ZNF492 (zinc finger protein 492)
- EPB41L4B (erythrocyte membrane protein band 4.1 like 4B)
- EGFL7 (EGF like domain multiple 7)
- MIIP (migration and invasion inhibitory protein)
- PXN (paxillin)
- PCYT1A (phosphate cytidylyltransferase 1A, choline)
- RALGDS (ral guanine nucleotide dissociation stimulator)
- GOLGA2 (golgin A2)
- ATRN (attractin)
- H2AC16 (H2A clustered histone 16)
- GCNT1 (glucosaminyl (N-acetyl) transferase 1)
- FZD7 (frizzled class receptor 7)
- LY6G6C (lymphocyte antigen 6 family member G6C)
- APBA2 (amyloid beta precursor protein binding family A member 2)
- SKI (SKI proto-oncogene)
- EFNA3 (ephrin A3)
- ARHGEF12 (Rho guanine nucleotide exchange factor 12)
- PCOTH (prostate and testis expressed opposite C1QTNF9B and MIPEP)
- MYOF (myoferlin)
- PITX2 (paired like homeodomain 2)
- RRAGD (Ras related GTP binding D)
- BTD (biotinidase)
- AK1 (adenylate kinase 1)
- HDAC11 (histone deacetylase 11)
- NR4A1 (nuclear receptor subfamily 4 group A member 1)
- MSMB (microseminoprotein beta)
- STAM2 (signal transducing adaptor molecule 2)
- NFIB (nuclear factor I B)
- SLC35D1 (solute carrier family 35 member D1)
- MAP2K5 (mitogen-activated protein kinase kinase 5)
- SMARCA2 (SWI/SNF related BAF chromatin remodeling complex subunit ATPase 2)
- RALGPS1 (Ral GEF with PH domain and SH3 binding motif 1)
- NAIP (NLR family apoptosis inhibitory protein)
- LOC100288387
- ALS2CL (ALS2 C-terminal like)
- CD82 (CD82 molecule)
- RRN3 (RNA polymerase I transcription factor RRN3)
- TAP2 (transporter 2, ATP binding cassette subfamily B member)
- CHRM3 (cholinergic receptor muscarinic 3)
- DVL2 (dishevelled segment polarity protein 2)
- FH (fumarate hydratase)
- DTNA (dystrobrevin alpha)
- RBM34 (RNA binding motif protein 34)
- SLC7A11 (solute carrier family 7 member 11)
- S100A11 (S100 calcium binding protein A11)
- ADAP1 (ArfGAP with dual PH domains 1)
- ERCC2 (ERCC excision repair 2, TFIIH core complex helicase subunit)
- SYT5 (synaptotagmin 5)
- ZBTB6 (zinc finger and BTB domain containing 6)
- ATG2A (autophagy related 2A)
- NFKBIB (NFKB inhibitor beta)
- MAP4 (microtubule associated protein 4)
- MYBPC3 (myosin binding protein C3)
- LOC157627
- EPOR (erythropoietin receptor)
- ZSCAN32 (zinc finger and SCAN domain containing 32)
- NECTIN1 (nectin cell adhesion molecule 1)
- RBMS2 (RNA binding motif single stranded interacting protein 2)
- LACTB2 (lactamase beta 2)
- MICOS10P1 (MICOS10 pseudogene 1)
- KRT10 (keratin 10)
- ALKBH4 (alkB homolog 4, lysine demethylase)
- INO80D (INO80 complex subunit D)
- FAM30A (family with sequence similarity 30 member A)
- GIT2 (GIT ArfGAP 2)
- ZNF614 (zinc finger protein 614)
- GBP2 (guanylate binding protein 2)
- PLIN2 (perilipin 2)
- RPS2 (ribosomal protein S2)
- NHERF2 (NHERF family PDZ scaffold protein 2)
- IRS2 (insulin receptor substrate 2)
- EEA1 (early endosome antigen 1)
- MALT1 (MALT1 paracaspase)
- KLF9 (KLF transcription factor 9)
- NFATC3 (nuclear factor of activated T cells 3)
- ABI2 (abl interactor 2)
- NCBP1 (nuclear cap binding protein subunit 1)
- POFUT1 (protein O-fucosyltransferase 1)
- EVI5 (ecotropic viral integration site 5)
- TNK1 (tyrosine kinase non receptor 1)
- TXNL4A (thioredoxin like 4A)
- CACNA1H (calcium voltage-gated channel subunit alpha1 H)
- EXOG (exo/endonuclease G)
- RGS12 (regulator of G protein signaling 12)
- MDM2 (MDM2 proto-oncogene)
- ELOVL5 (ELOVL fatty acid elongase 5)
- FAM174B (family with sequence similarity 174 member B)
- PLCG1 (phospholipase C gamma 1)
- TTF2 (transcription termination factor 2)
- OASL (2'-5'-oligoadenylate synthetase like)

Down-regulated or lower (100):
ABCC2, ABHD14A, ABHD4, ABTB2, ACTL8, ADAM15, AFF4, AGPAT3, ANKZF1, CCDC121, CDON, CPED1, DGCR11, DYSF, ELMO3, EMID1, FAM110B, FAM222B, FGF23, FHIP2B, FLJ10213, FRMPD1, FRS2, FSTL3, GSTM2,
GTF3C5, H1-4, HERC6, HTR1E, IFI6, IFT140, IFT54, IRF6, ISG15, ITGA5, KLHL25, KRT24, LGALS3BP, LOC285830, LOC80054, LRP6, MAB21L4, MACO1, MCC, MED15, MTA2, MTNAP1, NBEAL2, NEAT1, NOCT,
NPFFR1, PCBP4, PCDHGB5, PIGZ, PLA2G4C, PLD2, POLH, POLR3D, PRICKLE3, PTPN14, RELB, REPS2, RHPN1-AS1, RNASEL, RNF123, RNF19A, RNF39, RPAP2, S100A4, SCMH1, SCN1B, SLC12A9, SLC5A2, SLC7A9, SMG9,
ST3GAL5, SUZ12P1, TAB1, TBC1D17, TDRD1, TH, THRAP3, TMEM209, TOP6BL, TRAF5, TTLL1, TUT1, TWF2, WDR62, WDR7, XRCC3, ZDHHC14, ZMYM3, ZNF211, ZNF227, ZNF41, ZNF446, ZNF506, ZNF767P, ZNF862

Gene set: decamethonium bromide-7353
